Organism: Homo sapiens
Source: Harmonizome dataset Tahoe Therapeutics Tahoe 100M Perturbation Atlas
Set type: drug perturbation
Association: gene-drug perturbation associations by differential expression of gene following drug perturbation
Measurement: gene expression by RNA-seq

Increased expression (100):
HSP90B1, MYH9, PLEC, HMGA2, FN1, AHNAK, COL5A1, GAPDH, PLOD2, ERRFI1, HSPA5, ASPH, COL6A3, DST, SEPTIN9, EXT1, CAVIN1, HSP90AB1, ANGPTL4, COL6A2, SPTBN1, PTMA, CANX, DCBLD2, MPRIP,
VEGFA, BICD1, FLNA, HNRNPH1, TRIO, HDLBP, HSPA8, CALR, HNRNPA2B1, COL7A1, DYNC1H1, PFKFB4, SMAD3, RPS8, RPS12, MLPH, RPS3, RRBP1, CD44, NAP1L1, TPT1, RPL37A, FLNB, CAPRIN2, PHF3,
NCOR2, SFTPA2, HNRNPU, APP, NONO, ITGA2, LOXL2, INTS6, OGA, EEF2, UBR4, RPS27A, SIPA1L1, RPL4, LAMC1, HPCAL1, LOC112694756, APLP2, P4HA2, IER3, EGFR, RPL19, SLC6A6, CPNE1, SPTAN1,
PDIA4, ANXA2, RPL3, PPP1R15A, MACF1, ACTN1, ITPR3, GOLGA3, RPLP1, EEF1G, TNIP1, PCBP3, SRRM2, NPM1, RASA3, RPL35, GOLGB1, YWHAE, RPS27, EIF1, MICAL2, ACTN4, SQSTM1, EHBP1L1, RPS17

Decreased expression (100):
VIM, SERPINE1, IGF2, TMSB10, SIPA1L3, SPARC, CXCL8, CLMP, CALM1, EGR1, PTPN12, HMGA1, NUCKS1, ANKRD12, POTEF, TMEM165, CYB5R3, PFN1, NALF1, TOP2A, IGFBP4, HSP90AA1, MAP1B, RAB7A, DIAPH2,
FOSL1, SMC4, COL6A1, TAGLN2, DIAPH3, PTPN14, UACA, MARCKS, AXL, NFKB1, S100A6, IL1RAPL1, KHDRBS1, TUBA1B, DTNA, RELB, CENPF, MT1X, ITPR2, UBA6, RASSF8, CDH13, TUBB6, NF1, INHBA,
TANC2, CLEC1B, PITPNC1, MT2A, GNAS, RPL35A, RNF24, RTN4, PPDPF, AGRN, UBE2E2, TPI1, AFF3, SH3BGRL3, MAML3, MYADM, SEPTIN7, SERPINA1, MYO10, ERGIC2, JARID2, AKT3, MARCHF7, CASK, PCBP2,
RAP1B, KIAA1549L, ARPC2, PHLDA1, SEC24A, SPOCK1, TPM4, L1CAM, CBX3, ICAM1, PLS3, TUBA1C, TFG, KIRREL3, PPP1R13L, BPNT2, WDPCP, LIMS1, KIF18B, SBF2, SDK1, RNF145, CCDC91, PTK2, ANXA5

Gene set: Minodronic acid_HOP62
Minodronic acid perturbation in HOP62 cell line (Tahoe Therapeutics)
